# CRCGN016_MCF10A.WT.HP_24H:G02

Organism: Homo sapiens
Source: Harmonizome dataset Carcinogenome Chemical Perturbation Carcinogenicity Signatures
Set type: small molecule perturbation
Association: gene-small molecule perturbation associations by differential expression of gene following small molecule perturbation
Measurement: gene expression by L1000 assay

theophylline 33.99 um perturbation at 24 h in MCF10A.WT.HP (Carcinogenome)

Increased expression (45):
TSEN2, DYRK3, NFKBIE, UGDH, TLR4, ACAA1, INPP4B, HERPUD1, FBXO11, NPIPB6, MTMR14, RMC1, EYA3, DHX8, MAGEB2, ZNF8, APOE, CDC40, DDX6, TNFAIP8L2-SCNM1, ECHDC3, CSTPP1, CCDC28A, TASP1, FIG4,
TMEM53, MNS1, ORM2, MAGEA2B, CBLL1, C8A, SF3B2, THAP10, DENND2D, GC, UBE2Q1, TRAPPC11, MCTP2, ZNF208, BAG4, RPP38, RAB36, FEM1C, CENPI, YEATS2

Decreased expression (38):
- BASP1 (brain abundant membrane attached signal protein 1)
- MRPS16 (mitochondrial ribosomal protein S16)
- DHRS7 (dehydrogenase/reductase 7)
- HAT1 (histone acetyltransferase 1)
- RNF167 (ring finger protein 167)
- IARS2 (isoleucyl-tRNA synthetase 2, mitochondrial)
- TARBP1 (tRNA guanosine 2 -O-methyltransferase TARBP1)
- TUBB6 (tubulin beta 6 class V)
- RXYLT1 (ribitol xylosyltransferase 1)
- POLR2L (RNA polymerase II, I and III subunit L)
- ANXA2 (annexin A2)
- IFRD2 (interferon related developmental regulator 2)
- EIF5 (eukaryotic translation initiation factor 5)
- SEMA3B (semaphorin 3B)
- ASCC1 (activating signal cointegrator 1 complex subunit 1)
- TMEM115 (transmembrane protein 115)
- DNAJC9 (DnaJ heat shock protein family (Hsp40) member C9)
- ORMDL2 (ORMDL sphingolipid biosynthesis regulator 2)
- CLDN15 (claudin 15)
- MRPS7 (mitochondrial ribosomal protein S7)
- SNX17 (sorting nexin 17)
- CXCL5 (C-X-C motif chemokine ligand 5)
- PPP3CB (protein phosphatase 3 catalytic subunit beta)
- PSENEN (presenilin enhancer, gamma-secretase subunit)
- LGALSL (galectin like)
- TEX264 (testis expressed 264, ER-phagy receptor)
- EPHB4 (EPH receptor B4)
- RPS6KC1 (ribosomal protein S6 kinase C1)
- CHST11 (carbohydrate sulfotransferase 11)
- PSMD6 (proteasome 26S subunit, non-ATPase 6)
- CCNB1 (cyclin B1)
- CLTB (clathrin light chain B)
- CSGALNACT1 (chondroitin sulfate N-acetylgalactosaminyltransferase 1)
- EGLN2 (egl-9 family hypoxia inducible factor 2)
- SULT2B1 (sulfotransferase family 2B member 1)
- SH2D1A (SH2 domain containing 1A)
- RPS6KA4 (ribosomal protein S6 kinase A4)
- HTRA2 (HtrA serine peptidase 2)
